Myc myc +/- vs. WT mouse GSE55272 sample 1820
Mus musculus, Enrichr library Gene Perturbations from GEO

Study: GSE55272
Set type: genes differentially expressed after knockdown, knockout, mutation or overexpression of the named gene
Resource: http://www.ncbi.nlm.nih.gov/geo/

Up-regulated or higher (354):
Gpr65 Havcr2 Slc25a21 Gzma Tcf19 Emp3 Aloxe3 Rnase1 Rgs13 Cyp2c55 Igfbp3 Clps Fcer1g Meig1 Sqstm1 Edn1 Zg16 Sult2a8 Vcam1 Plek Angpt2 Aldh3a2 Fos H3c3 Parvg
Asns Lpcat2 Tgtp1 Clec12a Nkg7 Klk1b7-ps Clec4n Sycn Gpr165 Serpine2 Paqr7 H2ac23 Alas2 Ccr1 Cel Abhd6 Cyp2d9 Ifi30 Ehhadh Vnn1 Pnliprp2 Clec4b1 Prss2 Cidec Gm12250
Ct55 Rhbdl1 Cbr2 Sh2d1b1 Slc14a1 Clec2h Slco1a1 Cela2a Cd7 Chek2 Renbp Klrc1 Cd74 Kel Spic Rpl10l Tesl1 Zfp951 Degs1l Tcp11x2 Gdpd1 Gas2 Gm4956 Igkv9-120 Ear2
Uprt Cd180 Ubl5 Ppbp Clec4a3 Ccl24 H3c10 Fitm1 Wfdc18 Cldn13 Rhag Nudt9 Ear10 Ccl8 Ccnf Erbb4 Obp2a Cd300ld Ca2 Amy2a4 Bcl6 Kitl Fabp2 Rpp40 Dapp1
Sike1 Mela Try5 Alox5ap Inhbe Slc22a5 Ccl7 Gm8615 Gypa Gpx6 Gzmb Mup21 Fibp Nlrp1c-ps Hsd3b2 Rhd Nt5dc2 Klra3 Abca9 Ccl2 Prg2 Bcl2a1a Gsta1 Epx Unc93a2
Try10 HIST1H2AP Clec7a Csad F2rl2 Clec4a2 Selenbp2 Ccn1 Tlr11 Cfp H2ac25 Sdr9c7 Map7d3 Cenpn Slc25a25 Ms4a8a Me1 Slc4a1 Cd300a Xlr Ngp Ccna2 Cxcl10 Trgv1 Slc2a5
Prss3l Mgll H2ac10 Serpinb6b Tbx20 Sting1 Glrx Slc15a2 Retsat Pex11a Retnlg Srpx2 Tlr7 Pdk4 Kcnk5 H3c8 Mmp13 Or51t4 Gp2 H2-M2 Cyp4a31 Gsta5 Slc1a3 Bub1 Ca1
Lgals1 Ly96 Hsd3b5 Cpa1 Treml4 Hspb1 Hemgn Ear1 Clec10a Art2b Cpb1 H3c6 Klra19 Slc37a2 Pilrb2 H2ac7 Vdr Tnf Cyp4f18 Zdhhc2 Tbxas1 Spon2 Ciart Inmt Reg1
Retnla Spc25 Dnajb13 Epb42 Cyp4a12a Gfra2 Otulinl Arsa Eya1 Klrb1f Nat8f5 Taf9b Hmox1 Ccnd2 Skp2 Tex12 Dgki Tppp Slamf6 Sgk2 Trgv2 Tmem119 Ccnb2 Klk1 Fpr1
Ms4a7 Alox5 Gstt2 Osbpl3 Lyve1 Ebi3 Gm11992 Slc15a5 Pilrb1 Acot1 Gadd45b Reg2 Slamf7 Kbtbd12 Itga8 Cyp4a32 2610034B04Rik Amy2a5 Pole2 H3c11 Bin2 Gna15 Rab30 Dusp1 Bmp4
Raet1a Slc17a8 Pf4 Gapt Gvin1 Serpini2 Acaa1b Mcpt8 Kcnj10 Scimp B430212C06Rik Mfsd2a Mki67 Cd33 H3c14 Asf1b Cela3b H2ac15 Clec5a Gbp2 Tlr13 Cpa2 Ctse Smad9 Ceacam2
Akr1c19 Ect2 Plk1 Vps33b Blvrb Fam13a Cited2 Chrna2 Xlr3b Mogat1 Basp1 Hpgds Trgv6 Ahsp H3c2 Sucnr1 Ear12 Igkv4-91 Trem2 Epb41l3 Ccl3 Ear6 Ifi44 Timp3 Fignl1
P2ry13 Trhde 2610524H06Rik Slc2a2 Acot2 Ctrb1 Cidea Chp2 H2-Eb1 Ift70a1 Ccnb1 Cd300ld5 Fxyd5 Pnliprp1 Gbp11 Tlr8 Pnlip Mcm2 Lipg Tlr12 Apoa4 Defb1 Omd Epor Dbp
Cd68 Prss3b Crat Gm5617 Etv1 Ocstamp Cela1 H2-DMa Pla2g1b Slco1a8 Hykk C3ar1 Olig1 Mtnr1a Gprc5b Cd4 A530064D06RIK Nat8 Clec4a1 Zfp991 Cyp4a14 Capg Cyp8b1 Fbln5 Elovl3
H2-Ab1 Hcar2 Ctrl H2-Aa

Down-regulated or lower (245):
Acta1, Igkv1-135, Krt19, Scd2, Orm1, Il13ra1, Igkc, Rpap3, Derl3, Lpin1, Myot, Or5m11b, Shisa5, Slc39a14, Niban2, Acaca, Slc25a19, Lcn2, Osmr, Chrm3, Lss, Sdf2l1, Cd302, Sgcg, Snora65,
Il1r1, Gpr52, Sprr2b, Pcsk9, Scara5, Cyp2b13, Grem2, Muc6, Igk-V1, Dnajc12, B3galt1, Cish, LOC435333, Rcan2, Myh4, Cerkl, Fmo3, Chi3l1, Txlnb, Igkv4-59, Snora73b, Habp2, Slc11a2, Myh2, Tmod4,
Malat1, B4galt1, Cpne8, Abra, Cyp2s1, Ighm, Lncpint, Mvd, Mir680-2, Igkv10-96, Klhl41, Pla2g7, Ccdc149, Sult3a2, Slc22a26, Igkj1, Prg4, G530011O06Rik, Cyp51, Or10j2, Tiparp, Slc13a5, Ighv1-53, Slc13a3, Gfpt1,
Ccl21f, Lbp, Myl1, Or8b42, Gan, Cd14, Acsl3, Lrig1, Adam23, St6gal1, H19, Idi1, Tmprss2, Prtn3, Rbp1, Osgin1, Dapl1, Igkv4-68, Mb, Syne4, Igk-V28, Hmgcr, 5730408K05Rik, Snora74a, Zfp160,
Lrg1, Bhlha15, Cyp17a1, Hmgcs1, Cyp3a16, Tmem267, Itih3, Mmd2, Tpm2, Myh1, Atp11a, Tspyl2, Trdn, Sult3a1, Snora16a, Saa1, Usp17ld, Mfap5, Slc35b3, 9530009G21Rik, Creld2, Igha, Fam81a, Cyp2b9, Stk38l,
Pcolce2, Snora73a, Slc39a7, Ly75, Atp6v0d2, Spmip2, Clca2, Cyb561, Hspa13, Cux2, Slpi, Fga, Orm2, Igkv6-15, Onecut1, Snora3, Cyp3a44, Reg3g, Tnnc2, Cxcl14, Pdia5, Igkv8-19, Themis, Sfrp1, Fabp3,
Ighg, Fgl1, Sult1e1, Fndc3b, Cd69, Wfdc21, Arhgap20, Ighv1-72, Mvk, Mt2, Bnc2, Clca1, Alox15, Sqle, Gm3579, Mir703, Igkv4-80, Apcs, Igkv6-23, Ighg3, Adgb, Saa2, Orm3, Slc41a2, Tgm1,
Adgrg7, Slc37a1, Xirp2, Mpped2, Isyna1, Fabp5, Mt1, Mmp7, Slc1a4, Zfp9, Igkv1-117, Tifa, Cobl, Gabrp, Actn2, Ighv14-2, Ankrd2, Cxcl1, Snord3a, Pnpla3, Ighv1-26, Aldh3b2, Syt12, Raph1, Casq1,
Gas6, Smpd3, 2310067E19Rik, Igkv6-20, Rangrf, Gm7334, Ighv3-6, Serpina10, Chrna4, Igfbp1, Mucl1, Mtmr11, Acp3, Ckmt2, Clp1, Tnni2, Fasn, Igh-VX24, Atp2a1, Apol11b, Mid1, Muc1, Aldh3b3, Saa3, Tff3,
Hp, Nipal1, B4galnt2, Eci3, Alpk1, Tnnt3, Arhgef26, Dmbt1, Il1rn, Igkv4-55, Kcnt2, Steap4, Elf3, Fmo4, Matcap2, Mir505, Esr1, Mybpc1, Socs2, Nudt10
